thiamazole
Homo sapiens, DSigDB

Evidence: expression signature from Connectivity Map microarrays

Up in HL60 cells (5):
- TSC22D3 (TSC22 domain family member 3)
- ADORA3 (adenosine A3 receptor)
- HCAR3 (hydroxycarboxylic acid receptor 3)
- FAM13A (family with sequence similarity 13 member A)
- VCAN (versican)
